CRCGN017_MCF10A.TP53.M_24H:K21
Homo sapiens, Harmonizome dataset Carcinogenome Chemical Perturbation Carcinogenicity Signatures

sodium 4-((e)-{5-methoxy-4-[(e)-(4-methoxyphenyl)diazenyl]-2-methylphenyl}diazenyl)benzenesulfonate 11.07 um perturbation at 24 h in MCF10A.TP53.M (Carcinogenome)

Set type: small molecule perturbation
Association: gene-small molecule perturbation associations by differential expression of gene following small molecule perturbation
Measurement: gene expression by L1000 assay

Increased expression (50):
HBA1, LAGE3, NR3C1, STAP2, SSBP2, ADO, C2CD2, HBB, SLC37A4, TBX2, DCUN1D4, POLE2, DCTPP1, TBXA2R, CCDC6, GPATCH8, PUS7L, NRBF2, FIBP, FAM3A, AGR2, HOXB2, PCNP, SMAD7, BBS10,
FAM168A, ZFP30, TRAPPC4, PIK3C3, GOT2, LRCH3, PPCS, JRKL, EXD2, PPIP5K2, GLRX5, GTF2H2C, FTO, POLR2M, SLC25A13, NKIRAS2, CH25H, CHFR, KAT7, CCDC85B, SYNM, PARG, MRPS27, GCA, CSTF2T

Decreased expression (40):
- CD58 (CD58 molecule)
- YME1L1 (YME1 like 1 ATPase)
- TSPAN4 (tetraspanin 4)
- CDC45 (cell division cycle 45)
- FIS1 (fission, mitochondrial 1)
- SCYL3 (SCY1 like pseudokinase 3)
- TLK2 (tousled like kinase 2)
- IGSF3 (immunoglobulin superfamily member 3)
- ABI1 (abl interactor 1)
- MTPAP (mitochondrial poly(A) polymerase)
- CAB39 (calcium binding protein 39)
- KIFAP3 (kinesin associated protein 3)
- ANKRD10 (ankyrin repeat domain 10)
- PRPF18 (pre-mRNA processing factor 18)
- FOXE1 (forkhead box E1)
- RBM15B (RNA binding motif protein 15B)
- WAC (WW domain containing adaptor with coiled-coil)
- LOC127933115 (uncharacterized LOC127933115)
- FAIM (Fas apoptotic inhibitory molecule)
- SFT2D2 (SFT2 domain containing 2)
- SIGLEC1 (sialic acid binding Ig like lectin 1)
- RAB38 (RAB38, member RAS oncogene family)
- KDM3A (lysine demethylase 3A)
- CD163 (CD163 molecule)
- SOX5 (SRY-box transcription factor 5)
- TPO (thyroid peroxidase)
- MS4A2 (membrane spanning 4-domains A2)
- CGREF1 (cell growth regulator with EF-hand domain 1)
- CACNG1 (calcium voltage-gated channel auxiliary subunit gamma 1)
- PDGFRL (platelet derived growth factor receptor like)
- CDK5RAP2 (CDK5 regulatory subunit associated protein 2)
- VSIG4 (V-set and immunoglobulin domain containing 4)
- LOC105379278 (putative tyrosine-protein phosphatase TPTE)
- UPF2 (UPF2 regulator of nonsense mediated mRNA decay)
- ARHGEF11 (Rho guanine nucleotide exchange factor 11)
- TRIP12 (thyroid hormone receptor interactor 12)
- RTL10 (retrotransposon Gag like 10)
- HDHD5 (haloacid dehalogenase like hydrolase domain containing 5)
- EMC3 (ER membrane protein complex subunit 3)
- PDSS1 (decaprenyl diphosphate synthase subunit 1)
